Gene list: CPC020 A549 6H-BRD-K20718732-10.0
Species: Homo sapiens
Database: Enrichr library LINCS L1000 Chem Pert
Set type: genes differentially expressed after treatment with a drug or compound
Resource: https://clue.io/

Up-regulated or higher (96):
AAK1, AKAP13, AKT3, ANO10, ANXA2P1, APEH, APMAP, APOOL, ARHGAP28, ARHGAP33, ARID4B, ASAP2, ASPN, ATG12, ATP6V0A2, ATP6V0C, BOP1, C5, CAPG, CCDC144A, CCDC91, CCHCR1, CCL5, CCND2, CD44,
CDC14B, CDC42EP1, CDK1, CNOT8, CTAG2, CTAGE1, CXCL2, DLGAP2, DNTTIP2, DUSP7, DYRK2, EFCAB11, EHMT1, EID1, EN1, ENDOU, ENPP1, EPAS1, FEZ2, FRY, FTSJ1, GABBR2, GATA2, GPR65, H4C4,
HAX1, HBB, HLA-DRA, HSPA1A, IGFALS, IPO9, ITCH, KAT7, KAZN, KDM3A, KHDRBS3, KIF17, KLF3-AS1, LMF2, MAP3K11, MCTP1, NPM1, NPM3, NRG1, PLS1, POLR1HASP, PPP2R5B, PRY, RAB31, RNPS1,
SACM1L, SFI1, SNAPC3, SPAG1, SPEN, SYT1, TAX1BP1, TGFB3, TM9SF3, TMEM230, UGDH, XK, XPNPEP1, ZNF839, ZNF84, ZNF93, ZNHIT1, ZNRF4, ZP2, ZPBP, ZRSR2

Down-regulated or lower (63):
LINC00115, KAZN, ELK4, ZSWIM1, HNRNPF, NUDT7, DVL3, TP53BP1, CHRNG, HCG4, NR0B2, CR2, PUM2, TOR1A, CHD3, ADAM23, ATXN7L1, ZSCAN2, NR0B1, PCNX1, ZWILCH, ALOX5AP, ERBIN, DSCR4, BRD4,
BICD1, HHEX, ERBB3, DNAJC4, HNF4A, ART3, BLMH, PKP1, ASAH1, ASCC3, DHRS2, CIB2, CYP51A1, NOSIP, PSMC6, DPYD, WDR26, GNG11, PMVK, CALCRL, PPP2R3C, AIMP2, BCKDHB, COL8A1, CAPRIN1,
DSP, RAP2A, EDNRB, ZSCAN18, SIRT5, ZSCAN5A, EIF4A1, BEX4, POU5F1P4, NTRK2, BTBD7, PARP2, FBXO11
